Organism: Homo sapiens
Source: Enrichr library LINCS L1000 Chem Pert
Set type: genes differentially expressed after treatment with a drug or compound
Resource: https://clue.io/

Up-regulated or higher (64):
- ADGRL4 (adhesion G protein-coupled receptor L4)
- AKR1C1 (aldo-keto reductase family 1 member C1)
- AKR1C2 (aldo-keto reductase family 1 member C2)
- AKR1C3 (aldo-keto reductase family 1 member C3)
- ALDH1A3 (aldehyde dehydrogenase 1 family member A3)
- APOD (apolipoprotein D)
- APOE (apolipoprotein E)
- APOLD1 (apolipoprotein L domain containing 1)
- AREG (amphiregulin)
- C2CD2 (C2 calcium dependent domain containing 2)
- C3 (complement C3)
- CARMIL1 (capping protein regulator and myosin 1 linker 1)
- CD44 (CD44 molecule (IN blood group))
- CFI (complement factor I)
- CHN1 (chimerin 1)
- CNN3 (calponin 3)
- CNPY3 (canopy FGF signaling regulator 3)
- CSGALNACT1 (chondroitin sulfate N-acetylgalactosaminyltransferase 1)
- CSRP2 (cysteine and glycine rich protein 2)
- EFNB2 (ephrin B2)
- EXOSC4 (exosome component 4)
- F3 (coagulation factor III, tissue factor)
- FERMT2 (FERM domain containing kindlin 2)
- FJX1 (four-jointed box kinase 1)
- FUCA1 (alpha-L-fucosidase 1)
- GADD45A (growth arrest and DNA damage inducible alpha)
- GDF15 (growth differentiation factor 15)
- GRB7 (growth factor receptor bound protein 7)
- GUCY1A1 (guanylate cyclase 1 soluble subunit alpha 1)
- H2BC8 (H2B clustered histone 8)
- H4C3 (H4 clustered histone 3)
- HEY1 (hes related family bHLH transcription factor with YRPW motif 1)
- IGFBP5 (insulin like growth factor binding protein 5)
- IGFBP7 (insulin like growth factor binding protein 7)
- IPO13 (importin 13)
- LGALS1 (galectin 1)
- LUC7L3 (LUC7 like 3 pre-mRNA splicing factor)
- MT1F (metallothionein 1F)
- MT1X (metallothionein 1X)
- NDRG2 (NDRG family member 2)
- NQO1 (NAD(P)H quinone dehydrogenase 1)
- NR4A3 (nuclear receptor subfamily 4 group A member 3)
- PCCA (propionyl-CoA carboxylase subunit alpha)
- PEX11A (peroxisomal biogenesis factor 11 alpha)
- PLCB1 (phospholipase C beta 1)
- PROM1 (prominin 1)
- PSCA (prostate stem cell antigen)
- RCAN1 (regulator of calcineurin 1)
- RGS16 (regulator of G protein signaling 16)
- S100A8 (S100 calcium binding protein A8)
- SCGB1D2 (secretoglobin family 1D member 2)
- SCGB2A2 (secretoglobin family 2A member 2)
- SERPINF1 (serpin family F member 1)
- SLC16A3 (solute carrier family 16 member 3)
- SLC25A14 (solute carrier family 25 member 14)
- SLC39A14 (solute carrier family 39 member 14)
- SNCA (synuclein alpha)
- STXBP2 (syntaxin binding protein 2)
- TFPI2 (tissue factor pathway inhibitor 2)
- TGFBI (transforming growth factor beta induced)
- TIPARP (TCDD inducible poly(ADP-ribose) polymerase)
- UGCG (UDP-glucose ceramide glucosyltransferase)
- VCAM1 (vascular cell adhesion molecule 1)
- VEGFA (vascular endothelial growth factor A)

Down-regulated or lower (85):
ADGRG2, ADRB2, AK1, APOBEC3A, AQP3, BCL11A, C1orf116, CALCA, CARTPT, CCL4, CD24, CFLAR, CHGB, COL9A3, CREB1, CRIM1, CYB5R2, DNAJA1, DPP4, EFS, ENPP2, ETS1, FABP5, FLNA, FOLR1,
FYN, GNAI1, GSPT2, GSTT1, GUSBP3, GZMB, HCAR3, HOPX, HOXA5, HPGD, HSPA8, IFI27, IFI44L, IFIT1, IFIT2, IFIT3, IFITM1, IFITM2, IFITM3, IGF2BP3, IGL, IL1R2, IL36G, JADE2, KRT13,
LPIN2, MME, MTCL1, MYLK, NAV3, NEAT1, NEFH, NFASC, OAS1, OAS2, OAS3, OASL, PBX3, PLBD1, PRF1, RSAD2, SCRG1, SFTPB, SLIT2, SNAP25, SNHG14, SPINK5, SPP1, SPRR1A, STAT1,
STAT3, STEAP3, TARP, TENT5A, TGFBR3, TSPAN8, TUBB2A, UBE3C, WSB1, XAF1

Gene set: LJP005 MCF7 3H-AS-601245-0.37
